MMRN2
Homo sapiens, Harmonizome dataset CM4AI KOLF21J CRISPRi Gene Perturbation Atlas

multimerin 2. This gene encodes a protein belonging to the member of elastin microfibril interface-located (EMILIN) protein family. This family member is an extracellular matrix glycoprotein that can interfere with tumor angiogenesis and growth. It serves as a transforming growth factor beta antagonist and can interfere with the VEGF-A/VEGFR2 pathway. A related pseudogene has been identified on chromosome 6. [provided by RefSeq, Aug 2012] (NCBI Entrez Gene Database, 79812)

Set type: gene perturbation
Association: gene-gene perturbation associations by differential expression of gene A following perturbation of gene B
Measurement: gene expression by RNA-seq

Increased expression (244):
CD53, PDE6A, PLXNA2, LMNTD1, PJA2, MRLN, UCP3, RELN, LMO1, SIX3, BBS5, TBX18, ANXA8, KCTD21, NPPC, HRH4, G0S2, ADAMTSL4-AS2, LONRF1, NR1I3, BOLL, IER5L, IHO1, VWA7, GPR150,
ERAS, PRDM16, GPR75, HS6ST3, HTR5A, ABCC3, NDRG1, SLC6A4, PDILT, DUXA, SCG2, FER1L6, USP26, CLEC12A, GJA9, MAPRE2, PRELP, THAP2, SULT1A4, BATF, MUSK, DIRAS2, SP7, AVPR2, BHLHE40,
C1orf146, EDDM3A, SHISA7, TNS4, TYRP1, PTH2, ZEB2, ADRB2, FOXA2, PKP1, PPWD1, OSGIN1, DRICH1, OR10A2, LRRC14B, SLC25A47, DSG3, ACTL7A, PRR20G, GBP2, ZAR1, CXCL13, SRGN, SMLR1, TBC1D3L,
GTF2B, DAP3, GCSAM, LRRN4CL, DLK1, TLE7, TMEM275, ANKRD42-DT, NPIPA6, CFAP97D2, SMIM31, LHFPL7, SHOC1, CFAP276, DNAAF6, ELOA2, AJM1, MYOCOS, LRRC73, TAS1R1, CLDN9, PCDHA2, IL12RB1, COX7A1, LIPK,
COXFA4L2, RS1, TMEM59L, FAM153A, FAM3D, HBA2, FCGR2A, PSAPL1, STARD6, PCDH11X, PGA5, TACR2, CCR7, GJD4, TBX3, SLC9A3, CENPA, IL6, CUL1, P2RY8, PARP10, VTCN1, THTPA, CXCR2, UGT2B17,
GLT1D1, PLGRKT, PAGE4, CD248, ZFHX2, CGB7, COX7B2, S100A14, C18orf63, PRKACG, POU3F2, CROCC2, LIMS3, FCN3, RORC, CMTM2, HP, GAL3ST2, GFI1B, CCL20, CER1, C8orf89, NFYC, TYR, SERPINB3,
SERPINB8, OPTC, GPRC6A, GBX1, CCDC78, NPM2, FCER1G, FSD1L, PSG1, IGLL1, FBXO47, EGR2, ASTL, SVOP, UTS2R, RIPPLY2, SYNGR4, PRH2, OTOP2, PENK, BCL2A1, MMP13, TSHZ1, MRC1, ICAM5,
NOP9, ICAM1, TNFSF4, PRSS22, CD3E, SERTM1, ANXA2R, SPAG8, FGF7, FAM81B, MMEL1, SPNS3, HTR4, TTLL2, CLCA2, MEIKIN, PKDREJ, SPINK14, MUC20, CCDC83, HARS2, ANKRD2, B3GNT8, GRAP2, CEP55,
LOXL4, SCAMP3, ZNF99, FAM216B, UTP11, FOXO6, SAMD1, TOPORS, GHR, HYAL3, MADCAM1, ABCA7, KCNMA1, DSE, ITGB3BP, ATP5PB, SEC62, DEPDC5, TTC9, ADAMTS3, TP53BP2, PRXL2A, RUFY1, MME, ZBTB26,
MBTPS2, ZNF613, MED22, LNPK, NAA80, ZFR2, TAFA1, PALD1, ZBTB1, OR52A1, CNTNAP1, DMWD, CLUH, DENND6B, ANKDD1B, CYSTM1, LIPA, NCAPG, GALNT13

Decreased expression (123):
- BDH1 (3-hydroxybutyrate dehydrogenase 1)
- SVEP1 (sushi, von Willebrand factor type A, EGF and pentraxin domain containing 1)
- GREM2 (gremlin 2, DAN family BMP antagonist)
- ACTL6B (actin like 6B)
- WNT2B (Wnt family member 2B)
- DDIT4L (DNA damage inducible transcript 4 like)
- DAGLA (diacylglycerol lipase alpha)
- AURKC (aurora kinase C)
- C16orf96 (chromosome 16 open reading frame 96)
- POM121L2 (POM121 transmembrane nucleoporin like 2)
- CHRNA9 (cholinergic receptor nicotinic alpha 9 subunit)
- OTOA (otoancorin)
- MYL11 (myosin light chain 11)
- HTR1A (5-hydroxytryptamine receptor 1A)
- TMEM171 (transmembrane protein 171)
- NME5 (NME/NM23 family member 5)
- CPTP (ceramide-1-phosphate transfer protein)
- TSGA10IP (testis specific 10 interacting protein)
- FANCD2OS (FANCD2 opposite strand)
- C19orf38 (chromosome 19 open reading frame 38)
- MMRN2 (multimerin 2)
- CEP41 (centrosomal protein 41)
- PANO1 (proapoptotic nucleolar protein 1)
- ZNF263 (zinc finger protein 263)
- NUDT17 (nudix hydrolase 17)
- KIF22 (kinesin family member 22)
- SGTA (small glutamine rich tetratricopeptide repeat co-chaperone alpha)
- ZSCAN22 (zinc finger and SCAN domain containing 22)
- LYNX1 (Ly6/neurotoxin 1)
- RSPH6A (radial spoke head 6 homolog A)
- COLEC10 (collectin subfamily member 10)
- C1QL2 (complement C1q like 2)
- CELA2A (chymotrypsin like elastase 2A)
- NOXA1 (NADPH oxidase activator 1)
- BAALC (BAALC binder of MAP3K1 and KLF4)
- TAPBP (TAP binding protein)
- NEURL4 (neuralized E3 ubiquitin protein ligase 4)
- LPIN3 (lipin 3)
- PLN (phospholamban)
- GSTCD (glutathione S-transferase C-terminal domain containing)
- FAM162B (family with sequence similarity 162 member B)
- BNIPL (BCL2 interacting protein like)
- GRHL3 (grainyhead like transcription factor 3)
- SYCP1 (synaptonemal complex protein 1)
- ACOT2 (acyl-CoA thioesterase 2)
- CCDC17 (coiled-coil domain containing 17)
- COX6B2 (cytochrome c oxidase subunit 6B2)
- AKR1D1 (aldo-keto reductase family 1 member D1)
- OLAH (oleoyl-ACP hydrolase)
- TAFA3 (TAFA chemokine like family member 3)
- SLC25A21 (solute carrier family 25 member 21)
- ITGA8 (integrin subunit alpha 8)
- TMEM150B (transmembrane protein 150B)
- CLK3 (CDC like kinase 3)
- CH25H (cholesterol 25-hydroxylase)
- ERICH6 (glutamate rich 6)
- GRIN1 (glutamate ionotropic receptor NMDA type subunit 1)
- GET4 (guided entry of tail-anchored proteins factor 4)
- DCDC2B (doublecortin domain containing 2B)
- SIGLEC10 (sialic acid binding Ig like lectin 10)
- ZNF449 (zinc finger protein 449)
- MYLK3 (myosin light chain kinase 3)
- ETHE1 (ETHE1 persulfide dioxygenase)
- ZNF658 (zinc finger protein 658)
- ALG6 (ALG6 alpha-1,3-glucosyltransferase)
- RASA4 (RAS p21 protein activator 4)
- CITED1 (Cbp/p300 interacting transactivator with ED-rich tail 1)
- HDDC3 (HD domain containing 3)
- ERGIC1 (endoplasmic reticulum-golgi intermediate compartment 1)
- FRS3 (fibroblast growth factor receptor substrate 3)
- DLG3 (discs large MAGUK scaffold protein 3)
- CSPP1 (centrosome and spindle pole associated protein 1)
- TSKS (testis specific serine kinase substrate)
- BLVRB (biliverdin reductase B)
- COL12A1 (collagen type XII alpha 1 chain)
- GPRC5D (G protein-coupled receptor class C group 5 member D)
- GALNT9 (polypeptide N-acetylgalactosaminyltransferase 9)
- WRN (WRN RecQ like helicase)
- ANK3 (ankyrin 3)
- NVL (nuclear VCP like)
- CHAF1B (chromatin assembly factor 1 subunit B)
- ZNF480 (zinc finger protein 480)
- GHDC (GH3 domain containing)
- ETAA1 (ETAA1 activator of ATR kinase)
- LRFN3 (leucine rich repeat and fibronectin type III domain containing 3)
- RBM39 (RNA binding motif protein 39)
- ITGA1 (integrin subunit alpha 1)
- FBLN2 (fibulin 2)
- MCM4 (minichromosome maintenance complex component 4)
- TBCE (tubulin folding cofactor E)
- MRPS5 (mitochondrial ribosomal protein S5)
- CRIP3 (cysteine rich protein 3)
- RYR1 (ryanodine receptor 1)
- ICE2 (interactor of little elongation complex ELL subunit 2)
- ANKRD13B (ankyrin repeat domain 13B)
- ZNF746 (zinc finger protein 746)
- REEP3 (receptor accessory protein 3)
- GLO1 (glyoxalase I)
- FAM204A (family with sequence similarity 204 member A)
- C19orf12 (chromosome 19 open reading frame 12)
- H4C3 (H4 clustered histone 3)
- TRMT11 (tRNA methyltransferase 11)
- TRA2A (transformer 2 alpha homolog)
- ANKRD6 (ankyrin repeat domain 6)
- PDP1 (pyruvate dehydrogenase phosphatase catalytic subunit 1)
- CIAO3 (cytosolic iron-sulfur assembly component 3)
- RASGRF2 (Ras protein specific guanine nucleotide releasing factor 2)
- DYNC1H1 (dynein cytoplasmic 1 heavy chain 1)
- PDZD8 (PDZ domain containing 8)
- TLR3 (toll like receptor 3)
- MCM9 (minichromosome maintenance 9 homologous recombination repair factor)
- CCDC107 (coiled-coil domain containing 107)
- TAB1 (TGF-beta activated kinase 1 (MAP3K7) binding protein 1)
- UBFD1 (ubiquitin family domain containing 1)
- ING3 (inhibitor of growth family member 3)
- MCFD2 (multiple coagulation factor deficiency 2, ER cargo receptor complex subunit)
- SH2B3 (SH2B adaptor protein 3)
- TRIM69 (tripartite motif containing 69)
- KBTBD2 (kelch repeat and BTB domain containing 2)
- CASKIN1 (CASK interacting protein 1)
- TGFB2 (transforming growth factor beta 2)
- GDI1 (GDP dissociation inhibitor 1)
- ABCB5 (ATP binding cassette subfamily B member 5)
